# Genes Changed In HdhQ150 Vs WT Mice GSE139847

Organism: Mus musculus
Source: Enrichr library HDSigDB Mouse 2021
Set type: gene signatures collected for Huntington's disease research
Resource: https://www.hdinhd.org/

Genes (411):
Fgfr2, Lrrk2, Gprin1, Hspa13, Krt10, Tbc1d8, Rap2a, Dcn, C1qtnf4, Uqcrq, Cntn1, Cd36, Chrm4, Chchd10, Gpr88, Litaf, Prr18, Actn2, Ier5, Gprin3, Sfmbt2, Zswim6, N4bp2, Tspan2, Ccm2,
Dusp1, Ppp1r1b, Pcp4, Col25a1, Itga5, Git1, Scn4b, Papln, Kdm3a, Csrp1, Sec14l1, Elapor1, Gnai1, Angpt1, Rasgrp2, Ogfod1, Hrh3, Vrk1, Lynx1, Ptpn7, Cadm1, Rhog, Arhgap10, Marcksl1, Acvr1c,
Rgs4, Prkcb, Epb41l4b, Strn, Kctd17, Homer2, Gng7, Rpl18a, Epha8, Aspa, Nr2f1, Syt6, Mafa, Pbrm1, Pde8a, Gpr83, Npy2r, Grm4, Tmtc4, Tra2a, Usp2, Ptpn5, Neurod1, Ncoa7, Plagl1,
Ndrg4, Sh3rf2, Cldn11, Arhgef10l, Pmp22, Neat1, Osbpl3, Pcdh20, Sgk3, Grin2c, Tmem200b, Pcsk1, Vwa7, Arhgef39, Mal, Cdk19, B4galt6, Atp2b1, Lcorl, Ngef, Sec14l3, Cpne7, Tcf7, Fbxl16, Kcnip2,
Sema5b, Ildr2, Gipc2, Il33, Bhlhe22, Penk, Nfib, Psd, Cplx1, Wnt8b, Stac2, Zfpm1, Smoc1, Tmc3, Rps6ka4, Rps19, Cd200, Dmkn, Rxrg, Ido1, Kcnab1, Sbsn, Pim3, Shank3, Fstl5,
Inpp5j, Oxtr, Phactr1, Dbndd2, Nnt, Cdk14, Slc4a11, Pcdh8, Nat8l, Ptpn14, Trpc7, Polr2a, Pcdh15, Egr2, Desi1, Gatm, Thbs4, Ppp1r9b, Ndn, Sertm1, Meis2, Fgd4, Faah, Usp28, Ppp1r16b,
Ccnd1, Fa2h, Itpr1, Asic4, Kcnh4, Camk2d, Sh2d5, Nectin1, Pou3f1, Kcng1, Kcnk1, Arel1, Rhobtb2, Adnp, Prkch, Lrrc10b, Ppp3ca, Dner, Drd1, Nptxr, Gabrd, Htra1, Hapln2, Syt12, Adcy5,
Ppp1cc, Plxnc1, Aloxe3, Rbck1, Glul, Qdpr, Cpne9, Gpr161, Nefm, Fat4, Klf9, Foxp1, Gdpd5, Rarb, Trnp1, Acvr2a, Npas4, Adcyap1, Cbr3, Fam184b, Serpina9, Ptch2, Slmap, Cntnap3, Shb,
Vgll3, Mxi1, Id4, Cadps2, Pcdha3, Fxyd6, Kazn, Gsg1l, Acvrl1, Gabra2, Upb1, Pde1b, Kcnq5, Srrt, Ssbp4, Hpcal1, Ccdc88c, Hpca, Rap1gap, Ankrd63, Mgat4b, Erbin, Timp2, Stard10, Pantr1,
Plk5, Junb, Mxd1, Nr3c2, Ighm, Mtcl1, Cap1, Ppp1r1a, Esr1, Adra2c, Jun, Bcr, Syt2, Arid5b, Sstr1, Mpdz, Ak4, Tmprss6, Exd2, Rgs11, Col11a2, Nr2f2, Onecut2, Sun2, Dlgap3,
Abi3bp, Ccdc71l, Kcnc4, Snx25, Fam98c, Spry2, Tox3, Clspn, Unc5d, Ckb, Pcdhga2, Cbx4, Dyrk2, Bok, Fgf3, Hmbs, Pde10a, Lzts3, Fth1, Lsamp, Npas2, Rem2, Rasl10b, C1ql3, Sack1d,
Rgs9, Gpd2, Npy, Krt9, Tafa1, Itga4, Ppp4r4, Pmepa1, Gpr139, Ddx11, Sox11, Ndst3, Arl4d, Tpm2, Pgap1, Rbp4, Camk4, Zfyve28, Slit2, Igsf9, Gpr6, Ppp1r12c, N4bp3, Trhr, Tgfa,
Parm1, Pcp4l1, Aldh1a7, Cep170, Ccdc187, Ier5l, Baiap2, Lrrn1, Drd2, Mgll, Glra3, Sgk1, Rnf207, Rasd2, Mapk4, Inf2, Kcnk13, Atp2b4, Trim59, Ccdc85b, Gabrg1, Slc24a2, Col23a1, Lgi2, Apaf1,
Kcnab3, Myo18a, Wipf3, Dbp, Actb, Pdp1, Adora2a, Grhl1, Cd4, Clec12a, Pdlim2, Cacna2d3, Tmem215, Map7, Etv1, Adamts3, Avpi1, Pde7b, Tesc, Fam110b, Miat, Adcy8, Pdzd2, Ccdc85a, Ryr1,
Kctd1, Cnr1, Ncam2, Cbs, Syt17, Kif17, C1qtnf5, Rapgef4, Lingo3, C2cd4c, Lmo2, Chl1, Stum, Lypd1, Kctd4, Smg5, Smpd3, Slain1, Syndig1l, Mbp, Ccn3, Neto2, Zfp57, Egr4, Ppp1ca,
Nexn, Hlf, Gpx6, Nfya, Rassf3, Kdm4b, Hipk4, Wnk4, Cox8a, Slc44a5, Zdbf2, Vstm2a, Cyp4x1, Them6, Strip2, Kcnt1, Ciart, Dlx6, Jcad, Slc35d3, Grm3, Sidt1, Ttyh1, Scara3, Ptpro,
Kcnj4, Pdyn, Tmem200a, Ddit4l, Map6d1, Brinp3, Mcam, Tmod1, Pllp, Klk6, Wfs1

Study: GSE139847
